# 4Su Labeled Transcripts Mescs GSE111951 1

Organism: Mus musculus
Source: Enrichr library RNAseq Automatic GEO Signatures Mouse
Set type: genes differentially expressed between conditions of a GEO RNA-seq study

Up-regulated or higher (250):
Celf1, Dpy19l1, Arl5a, Rfc1, Helz, Ccdc50, Prrc2c, Dcp2, Rdx, Glud1, Usp9x, Set, Eif2a, Pcbp2, Lin28a, Ppm1g, Wasl, Arhgef11, Ptges3, Med13, Mov10, Tcea1, Rap2c, Sec14l1, Rbm47,
Ppp6r3, Gtpbp1, Rab10, Ywhaz, Utrn, Papola, Ap2a2, Taf2, Gsr, Bag6, Fmr1, Kif2a, Lamc1, Rest, Spcs3, Cacul1, Rbpj, Capza1, AI314180, Vcl, Lnpep, Igf2r, Got2, Gatad2a, Atl3,
Usp37, Chd4, Sec23a, Ireb2, Fyttd1, Ddb1, Tfdp1, Grb10, Braf, Csde1, Sec24a, Capza1-ps1, Prkci, Septin2, Stt3b, Arnt, Ppp3cb, Edem3, Tmem65, Arfip1, Akt3, Cad, Xpot, Ptp4a2, Bard1,
Gnl3l, Slc12a2, Ppp2r1b, Xrn2, Snx27, Cd164, Cul4b, Rad21, Cltc, Sptbn1, Klhl9, Bpnt2, Klhl24, Gnas, Spast, Dpy19l4, Elovl5, Ddx6, Cand1, Ppp1r12a, Plod2, Clasp2, Ptbp3, Acap2, Tnpo1,
Pdpk1, Ubfd1, Tmod3, Gtf2i, Ap2b1, Tcf20, Wapl, Seh1l, Flna, Abce1, Dicer1, Afdn, Zc3h7b, Flnb, Msi2, Pgap1, Epb41, Golph3, Rbfox2, Sinhcaf, Ssr3, Pds5b, Ccni, Nup160, Gnai3,
Pias2, R3hdm2, Xpo1, Esrp1, Snrnp200, Ccny, Abcb7, Zmym4, Gars1, Tjp2, Prkacb, Enah, Trip12, Pkn2, Qki, Uba6, Cmpk1, Hnrnpul1, Thrap3, Pabpc1, Psme4, Ibtk, Gdi2, Larp4, Ube4b,
Ybx1, Prpf8, Ahcyl1, Acsl4, Nup155, Rcc2, Mcf2, Hspa4, Khdrbs1, Cpd, Septin11, Gm38356, Ubxn7, Bend4, Pola1, G3bp2, Bbx, Ctnnd1, Ammecr1, Sgpp1, Lin7c, Atp13a3, Ubap2, Ltn1, Cdyl2,
Gspt1, Ppp3r1, Eif2s3x, Srebf2, Appbp2, Mta1, Ugcg, Csnk2a1, Mapk1ip1l, Arf3, Rtn4, Cbl, Nmt2, Cnot6l, Baz2a, Tomm70a, Cul5, Clint1, Zfp652, Ap3b1, Sbno1, Armc1, Eef1g, Gabpa, Slc4a7,
Stk26, Kpna4, Phf6, Zfp106, Ppat, Prrc1, Caprin1, Psmd1, Cert1, Otud4, Faf1, Gpd2, Vapa, Actb, Srp72, Xiap, Rps6ka6, Bltp2, Rnf17, Lgr4, Fem1b, Parp1, Tnks2, Nid2, Usp8,
Klhl13, Cpne3, Fam117b, Fnip1, Sec31a, Mapk1, Pgam1, Suclg2, Aff4, Slc39a10, Lman1, Epb41l2, Far1, Canx, Nol10, Slc44a1, Cbx1, Prkar2a, Arhgef12, Hipk1, Actr2, Dpysl3, Birc6, Ppp1cb, Dnmt3b

Down-regulated or lower (250):
Tmem181a, Zfp273, Zfp146, Gpc2, GM17555, AC149090.1, Zfp235, Diras1, Hyal1, Zfp386, Zfp612, Pign, Agbl5, Zfp954, Gm43841, Gm17131, Zfp62, Brf2, Spats1, Bambi, Txndc9, Osgepl1, Jmjd4, Arhgef4, Abitram,
Zfp324, BC049715, Gm9903, Sft2d3, Trub2, Ces5a, Rab26, 2410002F23Rik, Gm13136, Pvr, Tmem82, Caps2, Gm13135, BC005561, Dclre1b, Cfb, Zfp169, Arfip2, Mettl25b, mt-Nd2, Rnf151, Jagn1, Cyb5r1, Ccdc174, Gm43498,
Dynlt1c, Gdpgp1, Ermard, Smarca5-ps, Gm43540, Zkscan14, Trmt44, Fzd2, Gm42669, Nlrp12, Antkmt, 9330151L19Rik, Zfp940, St6galnac2, Nle1, Mettl27, Dpp7, Fam219b, Serpina3i, Plppr3, Zfp719, Lcmt2, Mterf4, Zfp747l1, Sycp1,
Pex10, D930048N14Rik, Nfkbiz, Ntmt1, Jrk, Dennd1b, Zfp113, Tlcd1, Prr15l, Rpusd4, Pip4p1, Tcf19, Usp3, Zfp697, Mul1, Zfp787, Cox17, Ccl25, Prorsd1, mt-Nd4, Helq, Gm11407, Polr2k, Hgh1, Usp29,
Glrx2, Diablo, Zfp111, Ccdc167, Ttyh1, 2610524H06Rik, Ino80e, B3galt6, BC025920, Txn2, Sfi1, 5330438D12Rik, Gm37102, Gm17132, Alkbh1, Pidd1, Gm42927, Slc35f6, Zkscan1, Zscan22, Zfp128, Ccn1, Cdr2, GM21750, Cenpa,
GM21962, 1600012H06Rik, AC132444.6, Gm13034, Gm13140, F830016B08Rik, Rgs11, Slc15a4, Eme2, Zfp867, Plpp6, Asb6, Selenoo, Tgfbr3l, Uqcc3, Arfrp1, Zfp672, Hyls1, Ccdc121, GM21833, Nol12, Ears2, GM28285, Gm7285, Ccdc106,
Pofut4, Ddx51, Ubald1, Bbs12, Zrsr2-ps1, Polg2, Gm10780, Vma12, Gm13231, Kcnh6, Rimbp3, Tmem91, Zfp446, Btg2, Ankrd16, Azin2, Zfp773, Pabpc6, Plpbp, Gm21960, Fbxw17, Irf9, Mx1, Snx21, Sgip1,
Stn1, Ticam1, Zfas1, Cxcl16, Mtif3, Chrac1, Zfp27, Tlcd3a, Zfp770, mt-Nd5, Ranbp6, Zfp786, Gm9742, Dnttip1, F3, Map10, A730071L15Rik, C87436, Fuz, Mtmr11, mt-Nd3, H13, Ppp1r15a, Rfxank, Fem1a,
Dnase2a, Rpf1, Pdik1l, Chrng, Zfp37, Snhg16, Srr, 2300009A05Rik, AC182748.3, Casq2, Coa4, Zfp78, Tbcc, Clec11a, Ahnak2, Numbl, Mrpl33, 9930111J21Rik2, Mrpl17, Rbmx, H3c14, GM21897, Tmem238, Lyset, Sult6b1,
Camk1, Tars2, Mrnip, Zfp1007, Rccd1, 4933406P04Rik, Ndufb7, Mcmdc2, Gm45038, Mrps10, Rassf1, Lrrc14, Hjurp, Zfp746, Slc4a2, Gm12258, Dnajb4, Saal1, mt-Nd1, Ift80, Inip, Xbp1, Plcxd1, Lrrc75a, Rad51ap1

Study: GSE111951
